Organism: Mus musculus
Source: Enrichr library Gene Perturbations from GEO
Set type: genes differentially expressed after knockdown, knockout, mutation or overexpression of the named gene
Resource: http://www.ncbi.nlm.nih.gov/geo/

Up-regulated or higher (393):
1810009J06Rik 2700099C18Rik 2810025M15Rik Abhd5 Acsl5 Adipoq Agt Ahcy Aimp1 Aldh1a7 Amy1 Amy2a4 Amy2a5 Ang Anln Anxa1 Ap3s1 Arf1 Arf4 Arg1 Arhgdig Arl6ip1 Aspm Atp5f1c Atp5f1e
Atp5po Aurka Aurkb B4galnt1 B9d1 Banf1 BC031181 Bckdha Birc5 Btf3 Bub1 Bud31 Bzw2 C1qa C1qb C3 Ca3 Ccdc80 Cckar Ccl12 Ccl2 Ccl7 Ccl9 Ccna2 Ccnb1
Ccnb2 Ccnf Ccng1 Cct5 Cd52 Cd72 Cdc20 Cdc25c Cdc6 Cdca3 Cdca5 Cdca8 Cdk1 Cdkn3 Cdo1 Cebpb Cebpd Cel Cela1 Cela2a Celsr1 Cenpb Cep89 Cfd Chchd6
Chi3l1 Cidec Cip2a Ckap2 Ckap5 Cks1b Cks2 Clec4d Clic1 Clpb Clps Clu Cmc2 Cops3 Cox16 Cox7a2 Cox7b Creld2 Cse1l Csrp1 Csrp2 Ctrb1 Ctrl Ctsl Cuzd1
Cxcl1 Cxcl10 Cxcl5 D17H6S56E-5 Dbi Dcn Dctn3 Ddc Dlgap5 Dlk1 Dmbt1 Dnaaf10 Dnajb1 Dtl Ech1 Ect2 Edem1 Edf1 Egfbp2 Eif1ax Eif2s1 Eif4ebp1 Elob Emc8 Eno1b
Erh Erp44 Etfa Fdps Fen1 Fth1 Fuca1 Fxyd3 Gadd45b Gc Gcat Get3 Ggh Glod4 Cycs Gm10221 GM19286 Grpel1 Gstp1 H1f10 H2ax H2az1 H2bc4 Hars1 Haus3
Hck Hint1 Hmgb1 Hmgb2 Hmgb3 Hmgcs1 Hmgn2-ps1 Hp Hpn Hsp90b1 Idi1 Ifi30 Ifit1 Ifit2 Ifit3 Ifitm3 Igf1 Imp3 Il1b Itih4 Jpt1 Kif11 Kif20a Kif22 Kif23
Kif2c Kif4 Klk1 Klk1b1 Klk1b16 Klk1b22 Klk1b26 Klk1b4 Klk1b5 Klk1b9 Kpna2 Krt8 Laptm4a Lcp2 Lgals1 Lgals3 Lgmn Lilrb4a Lilrb4b Lmna LOC67527 Lrg1 Lrrc59 Lsm3 Lsm4
Mad2l1 Manf MARC2 Mcee Mcm3 Mettl9 Mgst1 Mis18bp1 Mki67 Mmp3 Mrpl13 Mrpl16 Mrpl20 Mrpl35 Mrpl58 Mrps14 Mrps15 Mrps24 Mrps28 Msrb1 Muc1 Mxi1 Naa10 Naa38 Nans
Ncaph Ndufa11 Ndufa6 Ndufa9 Ndufab1 Ndufb8 Ndufb9 Ndufv3 Nek2 Nhp2 Nnat Nop16 Npm1 Nsa2 Nt5dc2 Nucleolin Nudt21 Nup85 Nupr1 Nusap1 Oxct1 Pabpc1 Pah Pcbd1 Pcna
Pcp4l1 Pdia3 Pdpn Perp Pes1 Pfdn6 Pgk1 Phb2 Pih1d1 Pimreg Plk1 Plk4 Pnliprp1 Pnliprp2 Pno1 Pnrc2 Pola1 Polr2e Polr3k Ppa2 Ppib Ppic Ppp1cb Prc1 Prdx1
Prdx4 Procr Prom1 Prss1l Prss2 Prss3b Psat1 Psma2 Psma5 Psma7 Psmb2 Psmb3 Psmb7 Psmc1 Psmd13 Ptger3 Ptgis Rab5a Racgap1 Rad21 Ramp1 Ran Rarres2 Reg1 Reg2
Reg3a Reg3b Reg3g Retreg1 Rfc4 Rhoq Rnase1 Rnaseh2b Rnaseh2c Rpl27a-ps4 Rps7 Rsad2 Rtraf S100a6 S100a8 S100a9 Saa3 Scd1 Sdc4 Sdhb Sec61b Sec61g Sel1l Selenof Selenoh
Sem1 Sephs2 Serpina1b Serpina3n Sez6 Sf3b5 Sf3b6 Slc39a8 Slpi Smc2 Smc4 Snrnp25 Snrpd1 Snrpd2 Snrpd3 Snrpe Snrpg Spdl1 Srm Srsf9 Stip1 Stmn1 Sycn Tacc3 Taf10
Tbca Tcf19 Tff2 Timm22 Tkt Tlcd4 Tmem160 Tmem97 Tmsb10 Tob1 Top2a Trappc2l Trim59 Try10 Try5 Tspan4 Ttk Tuba1a Tuba1b Tuba1c Tuba3b Tubb5 Tubb6 Txn1 Tyms
Ube2m Ube2s Ube2t Uchl5 Uck2 Uqcr11 Uqcrb Uqcrc1 Uqcrh Usp18 Vamp3 Vtn Wdr55 Wdr6 Wfdc21 Ywhah Zfp706 Zg16

Down-regulated or lower (207):
Abcc5 Abcd4 Acin1 Acta1 Adprm Ahr Ambp Angptl2 Apobec1 Araf Arhgap39 AU020206 AW549877 BC005537 BC037034 Bckdhb Btrc Cacnb3 Cd1d1 Cd200 Cd59a Chuk Clca1 Clk2 Coch
Col11a2 Col15a1 Col4a1 Coq10a Cox6a2 Crip2 Csf2ra Ctla2a Ctla2b Cyfip2 Cyp4b1 Cyp4b1-ps2 Dbp Ddx19b Dennd4c Dmpk Eng Eno2 Eno3 Epcam Ero1b Fam50a Fbxw7 Fhdc1 Ficd
Flt3l Fpgs Frmd5 Rufy3 G6pc2 Gabbr1 Gad1 Gimap1 Gimap4 Gm4354 Gp1bb Gpd2 Gtpbp2 H2-Aa H2-L Ppox Hdhd5 Herc4 Hspa1b Idua Igh-VJ558 Igkc Igkj1 Igkv6-15 Iglc2
Il16 Il6ra Inha Inhba Inmt Insrr Ip6k1 Irf3 Irf8 Isl1 Jchain Kank3 Kazald1 Klf7 Lamc2 Lias LOC100504226 LOC433053 LOC674800 Ltbp4 Luc7l Man2c1 Mapk8ip3 Mbd6 Mdm2
Meg3 Meis3 Mroh1 Mthfr Mtif2 Mx1 Ncdn Nisch Nit1 Notch3 Npepl1 Nrp1 Ntf3 Nxf1 Id3 Osmr P2rx4 Pabpn1 Papss2 Pard3 Paxbp1 Pbx2 Pcsk4 Pdgfa Per2
Phf12 Phldb2 Pisd Plppr2 Plscr2 Pltp Postn Ppp1r1a Pprc1 Prepl Psen2 Psmd6 Ptprn Pura Rasa4 Rasip1 Rbm10 Rcn2 Rmnd1 Rnpepl1 Rpgr Rsrp1 Scg5 Sec61a2 Sepsecs
Sipa1 Skic2 Slc12a7 Slc20a1 Slc22a17 Slc22a23 Slc2a2 Slc4a3 Slc50a1 Smarca2 Snhg11 Snrk Son Sparcl1 St8sia4 Stab1 Stk10 Stk11ip Stx4a STXBP3A Syt3 Sytl4 Taf1a Tbc1d24 Tbce
Tha1 Thbs1 Thbs3 Tial1 Tie1 Tk2 Tmem119 Tmem150a Tmem229b Tmem35b Trim11 Trp53bp1 Tspan32 Tspyl4 Ttc14 Tubgcp3 Uba5 Ubp1 Vegfa Vil1 Wnt4 Xlr3b Zbtb16 Zcchc10 Zfp1
Zfp362 Zfp612 Zfp639 Zfp692 Zfp932 Zfr2 Zmynd11

Set: Myc Activation - 24 hours mouse GSE4356 sample 753
Study: GSE4356
